Set: CPC009 HA1E 6H-BRD-K42499654-10.0
Species: Homo sapiens
Database: Enrichr library LINCS L1000 Chem Pert
Set type: genes differentially expressed after treatment with a drug or compound
Resource: https://clue.io/

Up-regulated or higher (91):
RPL18, ITGB2, SNAPC3, AMZ2, SMG7-AS1, TBC1D1, NREP, ASRGL1, SRGN, KCNMA1, ITGB4, HSPH1, SPINK2, SOD2, CNOT8, PLSCR2, RNASEH2A, NR0B2, SLC3A2, POLR3F, VIPAS39, SLC30A10, ADARB1, PSMB5, ATG4B,
NR4A3, PLS3, NR3C1, BRD3OS, SLC38A7, POLD4, ERLIN1, CRY2, RIMS2, PODXL, ALDOB, MELK, NOX4, CDHR1, CEP76, SOX11, SPN, PLCE1, CPD, BSPRY, SYNRG, CNOT3, CRELD2, SPPL2B, ST18,
SQLE, UBE2C, SLC22A1, PKLR, TJAP1, NR0B1, HSP90B1, IFI44L, SSTR3, SRPK3, PHGDH, RPL31, ZNF329, PLP1, CACNA1G, PLXNB1, PLXNA1, ITGB5, RFX1, CRTC3, ACTG1, IGHM, DTL, CAPRIN1, SYNGR3,
ARID4B, PLXDC1, PTK2B, SLC29A1, NPEPL1, RFPL2, ERC2, EID1, DICER1, CDH3, POLR2J, SRC, SLC27A3, PLVAP, ZNF586, IL27RA

Down-regulated or lower (43):
AAGAB, ARFIP1, ARHGAP25, ARID5B, ARRB2, ARTN, ASMT, ATG12, ATP5PO, ATXN7L1, BAHCC1, CACNB1, CCDC92, CDC14B, CEP135, CFAP298, CIB2, COL4A1, COMT, CPS1, DDX3X, DEPDC5, DR1, ENPP1, EPB41L1,
ERG, GABBR2, GATD3, GCAT, GOLPH3L, GPRASP3, GRM5, HCG4, HLA-DOA, HLA-DRA, IKBKE, ISL1, JADE2, MAPKAPK2, RAC2, SATB1, SEC22B, TMEM230
